# Ldb1 Hemangioblast Development Shows GSE43041 1

Organism: Mus musculus
Source: Enrichr library RNAseq Automatic GEO Signatures Mouse
Set type: genes differentially expressed between conditions of a GEO RNA-seq study

Up-regulated or higher (250):
2310030G06Rik, Actn4, Adam9, Adamts15, Afap1l2, Afdn, Agrn, Ahdc1, Ahnak2, AI661453, Amotl1, Ankrd28, Ano8, Anxa4, Anxa5, Apobr, Arhgap21, Arhgap42, Arhgap5, Arhgap8, Arhgef10l, Arhgef18, Arhgef5, Arl4c, Armcx3,
Arrdc1, Arrdc3, Atp6v1b2, Bcam, Bcar1, Bcl2l11, Bend4, Bmf, Bst2, Bzw1, C1galt1, Cacng6, Cadps, Camk2a, Camk2d, Capg, Cbfb, Cd276, Cdc42se1, Cdcp1, Cdkn1c, Cenpb, Cgn, Chrnb1, Cldn3,
Cldn4, Cldn6, Clic5, Cnot7, Cntfr, Col1a2, Col4a5, Col5a2, Cotl1, Cpe, Crabp2, Crb3, Crip2, Csf1, Ctdspl, Cxcl10, Cxcl12, Cyba, Cysltr1, Dag1, Dcbld2, Ddr1, Des, Dmpk, Dock4,
Dsc2, Dse, Dsg2, Dtna, Dusp6, Ehd2, Emp2, Endod1, Eno3, Epdr1, Epha1, Erbb3, Erlin2, Errfi1, F2rl1, Fam32a, Fbxo32, Fgfbp1, Fhod1, Flna, Fras1, Fzd6, Gap43, Gdf11, Glis2,
Gng2, Gsn, H13, Hdac1, Hes6, Hif1a, Hipk3, Hmgb2, Hmgxb4, Hnrnpd, Hrc, Hspg2, Iffo2, Igdcc3, Igsf9, Ikbke, Il23a, Il34, Inpp5a, Inppl1, Irf2bp2, Irf2bpl, Itgb1, Kank1, Kcnk1,
Kif1a, Klc3, Klhl30, Lad1, Lama5, Lgals1, Limch1, Litaf, Lrp2, Lrp5, Ly6e, Lypd6, Macc1, Mapk12, Mapk4, Marveld2, Mbnl3, Mbtps1, Mcoln3, Mdk, Med14, Megf8, Memo1, Micu3, Mmp14,
Mmp25, Mmp9, mt-Nd5, mt-Nd6, Mtmr11, Mvp, Myh9, Nectin2, Nes, Nfasc, Nhsl1, Nr2f2, Nr2f6, Nr6a1, Nrep, Obsl1, Otud7b, Pacsin2, Peds1, Piezo1, Pik3r3, Plaur, Plce1, Plxna1, Plxnb1,
Poglut3, Mbp, Prickle1, Prmt2, Prmt2ip, Prom1, Prr36, Prss8, Ptma, Ptprf, Rab15, Rab31, Rab3b, Rab4a, Rarg, Rbm3, Rgl3, Rhoq, Rims2, Rubcn, Samd4, Samhd1, Scel, Sema3b, Setbp1,
Sft2d2, Sgpl1, Sh3pxd2a, Sh3rf2, Skida1, Slc20a2, Sorbs2, Sox12, Spaca6, Spats2, Speg, Spib, Spint1, Spred3, Srpk3, Ssbp2, Steap2, Stx3, Sulf1, Sumo3, Synpo2l, Tacstd2, Tceal9, Tcf25, Tcim,
Tgfa, Tgm1, Thbs1, Tln1, Tmc4, Tmem123, Tmem150a, Tnfaip3, Trim54, Trpm4, Tspan9, Tuba1a, Usp2, Vcl, Vsig10, Vtcn1, Wnt4, Wt1, Wwc2, Zdhhc2, Zfhx3, Zfp185, Zfp467, Zfp532, Zfp827

Down-regulated or lower (250):
Aarsd1, Aatf, Abca5, Ackr1, Acly, Acsf2, Aftph, Akap10, Aldh18a1, Aldoc, Alox5ap, Alyref, Ankfy1, Ap1b1, Arhgdia, Art4, Aspscr1, Atf4, Atp2a3, BC030867, Becn1, C1qbp, Cbfa2t3, Ccdc117, Cct4,
Cep131, Cep68, Cep95, Chst2, Clint1, Cnrip1, Cntrob, Coch, Cops3, Cox10, Csf2rb2, Ctla2a, Ctla2b, Ctse, D16Ertd472e, Dars2, Ddx3y, Ddx42, Ddx56, Dhrs7b, Dhx40, Dnaaf10, Dnajc7, Dus1l, Dvl2,
Eftud2, Eif2s3y, Eif4a1, Eif4enif1, Eif5a, Eif5a2, Elac2, Emc6, Engase, Epb41, F2r, Faap100, Fermt3, Flii, Foxk2, Ftsj3, Fzd5, G3bp1, Gaa, Galk1, Gas7, Gata2, Gem, Gemin5, Gfi1b,
Gga3, Ggnbp2, Ghdc, Gja6, Gm5913, Gm9794, Gna13, Gnat1, Gnb4, Gosr2, Gps1, Grap2, Gypc, H1f10, Haspin, Hba-a1, Hba-a2, Hba-x, Hbb-bh1, Hgs, Cpd, Hspa4, Il10ra, Il1rl1, Inka1,
Ints2, Itga2b, Jmjd6, Kat2a, Kctd12, Kctd2, Kif2a, Kif3a, Klf8, Klhl11, Kpnb1, Ldlrad3, Lgalsl, Lifr, Lig3, Limd2, Lsm11, Map2k3, Map3k3, Mapk7, Mapk9, Mcts2, Mest, Mettl2, Mfsd2b,
Mrpl10, Mrpl22, Mrpl24, mt-Co1, Mtif2, Mybbp1a, Ncbp3, Ndel1, Drg1, Ndrg3, Nfe2, Nhsl2, Nlk, Nmt1, Nnat, Noc2l, Nol11, Nploc4, Npm1, Cnp, Nprl3, Nufip2, Nup85, Nxf3, Ogdh,
Ormdl3, Pank3, Pcyt2, Pdyn, Pes1, Pgs1, Phb1, Pigs, Pip4k2b, Plagl1, Plek, Plekho2, Pnpt1, Pof1b, Pold2, Poldip2, Polr2a, Pon1, Ppia, Ppp1r9b, Ppp4r3b, Prkab1, Prkar2b, Prpf8, Prpsap1,
Prr11, Psmb3, Psmb6, Psmc5, Psmd12, Psmd3, Psme3, Ptpre, Rabep1, Rad51d, Rapgef6, Rasgef1b, Rnd2, Rnf130, Rnf167, Rnf187, Rpl19, Rpl26, Rpl38, Ryr2, Sap30l, Scube2, Sec24a, Senp3, Sla,
Sfi1, Shmt1, Shmt2, Siah2, Slc25a11, Slc38a10, Smg6, Smtnl1, Smtnl2, Smurf2, Spag5, Spdl1, Spi1, Srebf1, Srm, Stat3, Stat5a, Stat5b, Steap4, STRA13, Strada, Synb, Taf15, Tbc1d9b, Tbkbp1,
Tepsin, Thbd, Thoc5, Tmem94, Tmem97, Tnik, Top2a, Trim25, Trim41, Tspan8, Tsr1, Txndc17, Ubash3b, Ube2l6, Usp36, Utp18, Utp6, Uty, Vav1, Vps54, Was, Zcchc10, Zfas1, Zkscan17, Zzef1

Study: GSE43041
